FLCN
Homo sapiens, CM4AI KOLF21J CRISPRi Gene Perturbation Atlas, Harmonizome

Up-regulated genes (319):
EXOC3L1 NPC2 ADPRS SLC6A12 ZSCAN5B MMP21 LOC124900192 MAGEA3 LTB4R2 IL6 CXADR ACBD3 NPPC MLANA HCRTR2 MS4A4A TPRX1 IGFLR1 HPX FAM24B OXTR GRAPL CALML6 PNOC GABRR1
ATP13A5 ARMCX5-GPRASP2 GALR2 B3GNT9 WDFY1 TSHZ3 DGAT2L6 SLC9A3 DLK1 SPMIP2 CXorf65 CTRL RAB40AL HSD17B2 H3-3B ESPNL EPPIN NQO2 GSTT2B TIMM44 MAT1A LRRC46 ESYT2 CD48 RAB7A
NPY1R PRICKLE4 PADI1 NSG2 EGR2 MPP4 FUOM EVPL PRSS57 ZG16B BTG2 FAM120A TRIB3 VDAC2 TRPM5 GJA1 CCL27 CFAP95 MKRN3 PSMD6 MAN2A2 PRKAG1 SERTAD3 STX8 BDKRB2
PRAF2 ABCA10 PIGQ KCNJ9 SUMO2 GABRA6 POLR3B SEC61A1 UST PRR35 MIMS2 SERPINA11 CYP1A2 OR2L2 LITAFD EDN3 MAGEB3 SLC6A7 FGF11 GDF7 OR51M1 ASCL5 SAMD15 NOX1 MYBPHL
TIGD3 C11orf87 NOXA1 ZMYND10 ZNG1F MATN2 FAM240A ENTREP1 YWHAQ BMI1 TREM2 FLI1 UNC13C ZMAT4 FAM86B2 VCX3A LAMP3 TEKT2 UGP2 APOE BHLHE40 MGAT4D MSMP NPY2R TMEM176A
EPX SPDYE11 TMEM147 MEIS3 MBP SFXN3 HRH1 SOFU1 ZSCAN4 SERPINB9 PLEKHA7 DHCR7 KPNA2 GPR143 TNFSF4 PLGLB1 CYP4F12 RPS2 CDC20B KIAA0513 TUBB2A C7orf57 SPAG4 RAB12 ZNF703
C4orf17 H1-8 SEMA6A TRPV6 CC2D1B MID1 LARGE1 COL11A2 LONRF2 CNTFR MT1M FITM1 FAM50A CABCOCO1 CLEC14A KCNS2 DNAH12 CFP PON3 OR52N2 RHOC IRF8 CLTA MAPK15 AMN
TMPRSS3 ZNF114 KXD1 CLDN2 ZNF430 MAGEE2 PGRMC2 IQCF3 ZMIZ1 HMGA1 USP53 TGFB1 KCNH3 TMPRSS11D LRRIQ1 CXCL16 C22orf31 HSPA1L LEMD2 GK3 KCNJ15 PIGZ OR2B6 PPFIA1 LY6S
TERB1 TPBGL IL40 HORMAD1 SYT6 DYNC2I1 PMP2 MANBA RNF112 FCN3 SDHA WDPCP SMYD1 PRDM9 SMIM31 BRI3 MARK3 TMEM64 WDR93 UQCR11 HLA-DPA1 DMRT3 FAM76A DCAF13 PRDM1
TASP1 FAM180A SPHK1 AFM ASIC3 GPR78 RSPO3 ERMN MZB1 TNFRSF14 IL2RB GALNT5 DPEP3 WFDC8 GRM4 PLAAT3 KLK7 CDH13 RAB17 OTOS S100B WSB2 ASB11 RPL39L APELA
GALNT6 PRKRA BDNF ANXA2R MAGI2 TBXA2R CLEC2A H2BC15 FTL MCOLN3 PROK2 ZNF34 MTMR1 DBH TRUB2 CDKN2A SEL1L2 ZSWIM2 NR2F1 RASGRF2 CYP46A1 FABP3 GPR68 TTR UPB1
ENSA C6orf58 HSD17B14 PMEL SLC25A46 CCDC152 CFAP47 GMFG GRID2 NR1I3 C5AR2 PLEKHG4 RITA1 CD8A TCEA1 HMX3 NECAB1 NDUFAB1 C10orf90 WDHD1 SEMA3E NOP10 CFHR2 FOXD1 MEP1A
OR4D10 POMC COL15A1 PCDHA8 MCRIP2 AGBL4 WT1 GCNT3 ADH1A AOPEP DDIT4L KIAA2012 CSTB PI4K2A MS4A3 PRSS22 CABLES1 CARD9 HMBS
